Organism: Homo sapiens
Source: Harmonizome dataset LINCS L1000 CMAP Signatures of Differentially Expressed Genes for Small Molecules
Set type: small molecule perturbation
Association: gene-small molecule associations by differential expression of gene following small molecule perturbation
Measurement: gene expression by L1000 assay

Increased expression (71):
GOT1, FN1, UPP1, ARG2, PI3, RAI14, CTH, ATF3, CTSZ, BAG3, DNAJB1, MT1G, SPINK1, AKR1C3, CASP1, HSPA6, S100A9, COL11A1, DDIT4, TIMP3, KRT17, PRKCI, KRT6A, DDIT3, HMOX1,
1060P11.3, MT1X, HSPA1A, ATF4, DNAJB4, SLC2A3, NIBAN1, TRIB3, GRB10, KRT5, MT1F, CES1, CAP2, TNNT1, PCK1, RAD51AP1, GPM6B, EIF5, ASNS, GCLC, PDGFD, ZNF395, SERPINF1, CCNA1, GULP1,
DENND1B, PLEKHA5, CALR, DOK5, CEP57, NFIL3, GADD45A, AKR1C2, DDX21, IPO13, SNAI2, FOXG1, VEGFA, TP63, KIF14, ENPP2, AKR1C1, S100A8, HLA-DQA1, ZFP36, ZMYM2

Decreased expression (46):
- CANT1 (calcium activated nucleotidase 1)
- SLC4A4 (solute carrier family 4 member 4)
- IGHM (immunoglobulin heavy constant mu)
- RCN1 (reticulocalbin 1)
- NPDC1 (neural proliferation, differentiation and control 1)
- GPRC5A (G protein-coupled receptor class C group 5 member A)
- OXA1L (OXA1L mitochondrial inner membrane insertase)
- SLC26A2 (solute carrier family 26 member 2)
- SOX4 (SRY-box transcription factor 4)
- CCNF (cyclin F)
- TRAPPC3 (trafficking protein particle complex subunit 3)
- AKR1B1 (aldo-keto reductase family 1 member B)
- FXYD3 (FXYD domain containing ion transport regulator 3)
- AREG (amphiregulin)
- CHGB (chromogranin B)
- CD59 (CD59 molecule (CD59 blood group))
- TFF1 (trefoil factor 1)
- HOPX (HOP homeobox)
- CXCR4 (C-X-C motif chemokine receptor 4)
- BMP4 (bone morphogenetic protein 4)
- NAP1L1 (nucleosome assembly protein 1 like 1)
- CD44 (CD44 molecule (IN blood group))
- APOD (apolipoprotein D)
- AGR2 (anterior gradient 2, protein disulphide isomerase family member)
- MGP (matrix Gla protein)
- CHI3L2 (chitinase 3 like 2)
- IKZF1 (IKAROS family zinc finger 1)
- MRPS2 (mitochondrial ribosomal protein S2)
- DAG1 (dystroglycan 1)
- TSPAN8 (tetraspanin 8)
- RABAC1 (Rab acceptor 1)
- PODXL (podocalyxin like)
- LTBP1 (latent transforming growth factor beta binding protein 1)
- EPN2 (epsin 2)
- MARCKSL1 (MARCKS like 1)
- CEACAM6 (CEA cell adhesion molecule 6)
- B3GNT1
- NRN1 (neuritin 1)
- ZMAT3 (zinc finger matrin-type 3)
- AKAP12 (A-kinase anchoring protein 12)
- KLC1 (kinesin light chain 1)
- PIP (prolactin induced protein)
- RPIA (ribose 5-phosphate isomerase A)
- BMI1 (BMI1 proto-oncogene, polycomb ring finger)
- TM4SF1 (transmembrane 4 L six family member 1)
- NR2F1 (nuclear receptor subfamily 2 group F member 1)

Gene set: BRD-K61033289_15-Deoxy-?12,14-prostaglandin J2_SW480_6.0_h_10.0_um
